ROCK2 knockdown 96h HT29
Homo sapiens, Enrichr library L1000 Kinase and GPCR Perturbations

Set type: genes differentially expressed after knockdown, knockout, mutation or overexpression of the named gene
Resource: https://clue.io/

Up-regulated or higher (300):
AAK1 ABCC6 ABHD8 ACOT8 ACTG1 ADCY8 ADGRE3 AGFG2 AGL ALG12 ALOX12B ALOXE3 ANGEL2 ANKH AP4E1 APOL2 APOL6 ARAP1 ARFGEF2 ARHGAP1 ARHGEF10L ARHGEF11 ARK2N ATOSB B3GALT4
B3GAT3 B9D2 BABAM2 BAD BAIAP2 BBLN BCL2L11 BHLHE40 BLCAP BLOC1S1 BTG1 C11orf68 C13ORF41 C14orf93 C2CD2 C2orf72 CACFD1 CACNB2 CADM4 CANT1 CARD14 CBR1 CCDC186 CD300C CDK19
CDK5R1 CDKN1A CEBPB CEMIP2 CFAP410 CFAP74 CFL1 CHMP6 CISD1 CNTLN COMMD9 COMT COX6A1 CPSF4 CRY2 CT62 CYB5R3 CYP2B6 CYP2C9 CYP2F1 CYTH3 DCAKD DERA DLL3 DNAH2
DNAJB12 DNAL4 DNM1 DOCK9 DOK2 DOP1A DPYSL4 DSTYK DTNB DUSP6 DZANK1 DZIP3 ECH1 EEF1G ENSA EPHX3 ERC2-IT1 ESS2 ETV1 FAM110D FCGR1A FOSL2 FSCN2 GAB1 GABPB1
GADD45G GFRA2 GIGYF2 GIT2 GLP1R GNB5 GP6 GPR162 GSTM1 GSTM2 HCG9 HDAC6 HHAT HIF1AN HKDC1 HTR5A IFIH1 IGH IGHA1 IGSF9B IP6K2 ITGB3 IVD KCNAB3 KCNC2
KCNK7 KDM4A KIAA0753 KLRC4 KPLCE KPTN KRTAP1-3 LARP7 LILRA1 LIM2 LIMK2 LINC00474 LINC01587 LINC02249 LMBR1L LOC257152 LOC646934 LPAR2 LRP2BP LRRC23 MAGEL2 MAPK11 MARCHF2 ME3 MEF2D
MICU1 MKS1 MLLT11 MOSPD3 MPC2 MTF2 MTHFSD MTMR3 MVK NAGA NARF NBR1 NDRG3 NIPSNAP1 NKX2-8 NLRP3 NLRX1 NPHP1 NPHP4 NPTXR NUDT9 OAS2 OR7E19P PAFAH1B3 PAFAH2
PAK3 PAK6 PARD6B PDPK1 PEX10 PFKFB4 PHF20L1 PLPPR2 POU6F1 PPIEL PRKAA1 PRSS23 PRUNE1 PSD PSEN2 PTPA PTPN1 PTPN12 PUM1 RAB4B RABEP2 RAI1 RAP1GAP RAPGEF2 RASSF4
RBKS RECQL5 REEP2 RERE RITA1 ROS1 RPL13 RPL13A RPL30 RPL37 RPL7A RPS10 RPS13 RPS20 RPS24 RPS28 RPS4X RUNX1-IT1 SCAND1 SCN1B SEC24C SEMA4F SERINC3 SESN1 SH2B1
SIGLEC7 SIRPB1 SIRT2 SIRT4 SLC18A1 SLC25A23 SLC35B1 SLC41A3 SLC9A8 SLIT1 SMPD3 SNED1 SNTB1 SNTG2 SOX30 SOX4 SP4 SPIDR SQOR SRP14 SRSF9 SSTR1 ST8SIA4 STAM2 STYXL1
SUGP1 SUMO2 TAS2R7 TBC1D31 TBX19 TCTN1 TEDAR THAP3 TIAM1 TK2 TLR8 TMEM121 TNK2 TP53AIP1 TPT1 TRAFD1 TRPV4 TSPAN6 TTLL1 TTLL3 TXN2 TXNL1 ULK1 UROS USP49
VAV1 VAV3 VHL VPS37C VPS41 WDR7 WDTC1 ZBP1 ZCWPW1 ZHX3 ZIM2 ZMAT5 ZMYND8 ZNF10 ZNF205-AS1 ZNF250 ZNF280A ZNF3 ZNF335 ZNF358 ZNF444 ZNF446 ZNF471 ZNF688 ZNF79

Down-regulated or lower (300):
ABCE1, ABCF2, ACTR8, ADAM18, ADAM5, ADAMTS8, ADRA1A, ADRB1, AGRP, AHSA1, ANP32A, APC, ASCL3, ATP2B3, AUNIP, AVPR2, BTG4, BYSL, C1orf159, CABP2, CAMK4, CAND1, CATSPERG, CCN4, CCZ1,
CD80, CDADC1, CDH20, CDKL5, CDKN2A-AS1, CHAT, CHRNB3, CIITA, CINP, CLCN2, CLN8, CNGB1, CNOT9, CNR2, COA7, CRHR2, CRYGA, CSNK1G1, CYCS, CYLC1, CYLC2, DAZAP1, DCAF1, DCAF4, DDX10,
DDX18, DDX28, DDX51, DIAPH2-AS1, DLX4, DNMT1, DRICH1, DSCC1, EEF1A1, EFNA2, EFR3B, EIF2S1, EIF5, ELAC2, ELK4, EMX1, ENTR1, EPHA5, EPS15L1, ERCC2, ERCC6L, ETV3, EXOG, F2RL3, FAAP24,
FAM120C, FAM204A, FAM224A, FANCA, FARS2, FGF22, FGF23, FKBP4, GABRA2, GADD45GIP1, GARNL3, GART, GEMIN4, GEMIN8, GINS3, GJA9, GK2, GNL3LP1, GOLGA6A, GPR173, GPR31, GPR37L1, GPR45, GRIA4, GRIP1,
GYPE, H1-1, H4C7, HAUS6, HCG4B, HECW1, HOXB8, HOXD12, HPS6, HR44, HTR1D, ID2B, IFNA10, IFRD2, IL5RA, ITGAE, KCNAB1, KCNH1, KLHL35, KNOP1, LCOR, LGALS4, LLPH, LOC100131510, LOC100287483,
LOC100505870, LOC100506571, LOC100507164, LOC220077, LOC400084, LPAL2, LRIT1, LY6G6E, LYZL6, MAGEB4, MAGEC2, MAP7D3, MAU2, MC3R, MED14, MED27, MKRN7P, MMP26, MMP27, MOS, MPL, MRM1, MRPL19, MRPL20, MT4,
MTA1, MTAP, MUSK, MYBBP1A, MYCNOS, MYO3A, NCLN, NCR1, NEUROD4, NGDN, NKRF, NOL10, NOL7, NOP14-AS1, NOP16, NOS1, NOVA2, NPFF, NPY2R, NR2F6, NR6A1, NRF1, NRG2, NSD1, NUFIP1,
NUP160, NUP88, NYX, OBP2A, OPRD1, OPRK1, OPRM1, OSBPL7, PA2G4, PAPPA2, PARP1, PAX4, PBOV1, PCDHA2, PCDHB1, PDCD2, PDE12, PDHA2, PDS5A, PDX1, PFDN6, PGP, PIWIL2, PKNOX1, PLA2G2F,
POLG, POM121L9P, POP4, POU3F4, PPAN, PPP1R2C, PRDM16, PRDM5, PRDM9, PRPF38B, PRPS1L1, PRX, PVT1, RAB40A, RAD51, RAD54L, RANBP1, RASGRF1, RCVRN, RFC1, RGS7, RNF31, RPS14, RPS17, RREB1,
RRP9, RS1, RSPH6A, S100A4, SARDH, SCN10A, SCN11A, SCNN1G, SEC14L3, SENP5, SHH, SHOX, SLC25A30, SLC25A4, SLC5A7, SMR3A, SPAG11A, SPAM1, SSX7, SYPL1, TAAR5, TAF1, TAS2R3, TBC1D30, TBX1,
TCERG1, TCL6, TCP10L, TEF, TEX15, TEX28, TEX41, TFDP3, THPO, TIMELESS, TIMM9, TMED10, TMLHE, TNNI3K, TNP2, TOE1, TOMM70, TRAIP, TRAP1, TRIM3, TRMT1, TRPM3, TSR1, TSSK1B, TSSK2,
TTC22, TTLL5, TUBA1C, TULP2, UBAP2L, UBE2K, UBIAD1, ULK4, URB1, USP22, UTP25, VIPR2, VN1R1, WDR46, WNT3, WNT6, WRNIP1, XCR1, YY2, ZCCHC4, ZNF174, ZNF442, ZNF550, ZPBP, ZSCAN2
